Organism: Homo sapiens
Source: KnockTF
Method: differential expression after knockdown or knockout of a transcription factor or cofactor; direction is not given

Most changed genes, in the source's order (500):
ANKRD6, ULK2, MAT1A, ATP4A, PDZD7, SLC6A4, GPR173, CTTNBP2, NPHP1, CD274, NHSL1, COL5A1, AHNAK2, SCARF2, NECAB2, CLUL1, NTRK3, SGMS2, CASP4, RRAGD, TRPM1, DOCK10, NLRP3, MLLT3, NLRC5,
LIPA, MMP1, PHEX, B4GALT6, ITGA3, DNAH2, GNA15, CDYL2, TSPAN15, ADAP2, MAGEA11, ADAM32, EPS8, DNAH11, COL3A1, LAG3, NPAS2, KLHL4, MYH11, SEMA3D, NOX5, RIN1, NIBAN3, PHF21B, SIPA1L2,
RSPH10B2, TRIM60, FRMD4B, C1orf21, SLC26A7, FAM131C, SELENOV, COL20A1, AOX1, GCNT3, SLC4A4, EFR3B, SLC13A5, SIRPB2, GHRL, WDR64, LOC100132215, MGAM, EPDR1, DRC11, FRMD1, SPDYA, BATF, GALNT3, GZMM,
S100A14, RTN4R, RASGRF1, SP7, TMEM125, CYP3A43, ATXN1, IGFBP6, COL8A2, TBC1D3C, MMEL1, RNF183, TNFRSF9, LAMB4, DNAI1, ALB, WDR72, CEACAM19, RBMS1, FCGBP, HPCA, LINC03124, JAG1, RASGRF2, MAN1C1,
NR4A3, DAB2IP, TACC2, SOX13, SLC1A7, KLHL30, HEG1, ZNF135, LOC100294362, DACH1, LCN2, BHLHA15, CD74, PLPP4, SMAD1, MMP25, KLF2, CD4, HLA-DPA1, RIN3, MYOF, ZC3H11D, ZFP42, CAMK1D, EPB41L4A,
PIGR, PLVAP, ITIH4, S1PR5, YBX2, ESR1, CRYBG1, PRKD1, PRODH2, LSP1, ATP8B4, CRIM1, TRERF1, ZNF709, LMTK1, JSRP1, SPACA3, EPHA8, OTOF, PAPPA2, OPRD1, PAQR5, NKD1, NECTIN4, CLSTN2,
ACTC1, SEMA3E, ELAVL3, ARC, LIM2, THBS4, SERF1A, NCF4, FHIP1A, SVIL, TMEM170B, FXYD1, CXADR, TSNAXIP1, GNAT2, DUOXA1, MT1H, NRN1L, LYPD5, DNAH7, TMED6, GATA5, KLHL29, GUCY1B2, MYBPC3,
DUOX1, MARVELD3, IFIT5, DMKN, CPA5, ARHGEF37, RELB, PPP3CA-DT, SCNN1A, SIK1, FBXO32, ALDH7A1, EVPL, ZNF556, SCUBE2, GPR156, GLS2, SCN5A, KCNK2, HNF4A, NPB, PIK3C2B, GIMAP6, SHC2, FNDC11,
SCN4A, ADAM22, ADCY2, TGFB2, TECTA, LCT, CHD5, SCN7A, CYP2C8, COL2A1, FAM171B, CNDP1, TMEM163, SLAMF8, IGFN1, CCDC85B, FAM9A, AIFM3, PALM2AKAP2, LOC730102, DNAJC25-GNG10, MIA, LRRC4B, ADAT3, BICDL1,
IL2RB, A1BG, SLC22A14, CD300A, OR4F21, CD207, PARD6A, LDHD, MYO10, EIF4E1B, STRC, PRSS45P, PYROXD2, CD7, NRCAM, IL12RB1, SLC2A6, OLFML2B, SERPINF2, RAB40A, CYP4F2, CPLX3, HPN, NEURL2, FZD9,
TG, GNMT, RNASE6, CLEC18A, SLC6A12, ARTN, CD101, TUBA3E, TREX2, ZNF793, H1-0, KRT13, CCDC13, CDHR4, LGALS3, PADI4, SATB1, GGT5, MYO1H, SNX15, GPT, IL15, BAIAP2L2, TTC22, ABCC2,
TRIM55, PXT1, SH2D5, H3C6, BCO2, TMEM184A, RGL3, FHL1, UCN2, SLC22A17, LIF, SLC9A7, CBLC, CACNA2D4, KCNJ16, DISP1, SNAI3, LY6G6F, HPCAL4, PIK3R5, SLC25A48, PRSS50, INHA, MT1G, TNFRSF4,
DHH, SLC39A5, CCDC81, ENAH, CTNNA2, SASH3, HSPA12A, HSD17B13, SAXO5, UBTD1, PEX11G, CCNP, SLC5A5, CSMD2, POF1B, LBP, GDF1, LARGE1, FRAS1, HMCN1, DOCK5, SLC5A12, VSIG4, FBXO40, KLKB1,
ADCY1, SLC18A2, REPS2, GPR34, CATSPERE, MAFA, KCNH8, PIWIL3, AGBL4, EYS, C1orf141, SLC67A1-AS, AP1M2, TRPM2, SCAND1, TSSK6, APOE, LYNX1, FLJ21408, DOC2A, SYNE2, FUT3, RASL10B, CXCL16, PLLP,
OSCP1, KCNJ4, STYK1, RAB25, LRATD2, SPATA13, TMEM140, PDE6G, SH3TC1, RUNX1T1, MOGAT3, TBC1D30, EYA4, ABCG2, PI16, CCNI2, SLC67A1, SNORA40, H3C12, ZNF425, SP5, ISG15, ZNF628, BOK, H2BC20P,
ABLIM1, SPMAP2, MOBP, FAM106A, S100A5, PARP10, FMO4, TNFSF10, RIPK3, LOC613037, MZT2B, FABP6, S100A2, ELFN1, WFIKKN1, RIC3, NRXN2, CCDC102A, SOX8, RPS6KA2, TMEM176B, SPDEF, SOX4, DSG3, SETBP1,
EN2, XAGE3, BACE2, C1orf220, HBQ1, SNORA18, GBX2, CD247, ALKBH7, TRIM73, MGC16275, MYL7, CASKIN1, FSTL5, CATSPER2, SP140, GRIK5, N4BP2L1, CCDC110, GPR20, TTC23L, ARSD, NDUFS7, PHLDA2, UBA7,
GABBR2, RHPN1, PGM1, SUSD4, CORIN, CRB2, B3GNT6, ZFP2, C10orf55, CARD18, IL10RA, ARHGDIG, MEI1, SOX18, NCR3, ENG, DNAI7, SCG5, SLC12A8, EFEMP1, TEX12, METTL27, TEKT5, IL13, TMEM54,
ACOT11, TNFSF4, P2RX5, SNRPN, C16orf86, NEDD9, DTX3, CR1, PTPRN, PTPN22, CGREF1, PLAAT4, DISP2, C1QL4, LTBP2, COL6A2, IFFO1, CHRNE, CD300C, ACOT1, C10orf105, CLIP3, SPMIP6, FAM174C, BTBD2,
FNDC5, FAM41C, CHPT1, ZNF781, IFIT2, ZNF415, LGALS4, RTN4RL1, ZNHIT2, VASN, CITED4, MIR1307, SDSL, NDRG4, IER5L, HAPLN2, LTF, SELPLG, SLC41A2, FGG, PDLIM2, GFAP, PRTN3, DPEP1, ABCB4

Perturbed factor: NONO (DataSet_02_149)
